Compound: isoflupredone
Species: Homo sapiens
Database: DSigDB
Evidence: expression signature from Connectivity Map microarrays

Down in HL60 cells (4):
CCL2, IL1B, TAF15, TMEM158

Up in HL60 cells (38):
ACSL1, ADORA3, AREG, BIN1, CCL20, CD163, CEBPD, CPD, CXCR4, DUSP1, FAM13A, FKBP5, FLT3, FPR1, IL13RA1, IL1R2, IRAK3, KLF9, NCF1, NCF1B, NCF1C, OLAH, PER1, PSTPIP2, RCAN1,
RHOB, RHOH, SAMSN1, SDC2, SECISBP2L, SMARCA2, THBS1, TMEM39A, TMT1A, TPST1, TSC22D3, UPP1, ZBTB16

Down in MCF7 cells (3):
PSME4, YLPM1, ZNF652

Down in PC3 cells (3):
- IL1B (interleukin 1 beta)
- PLAU (plasminogen activator, urokinase)
- CYP1B1 (cytochrome P450 family 1 subfamily B member 1)

Up in PC3 cells (44):
- AKAP12 (A-kinase anchoring protein 12)
- ANGPTL4 (angiopoietin like 4)
- AP1S1 (adaptor related protein complex 1 subunit sigma 1)
- ATM (ATM serine/threonine kinase)
- BAX (BCL2 associated X, apoptosis regulator)
- CEBPB (CCAAT enhancer binding protein beta)
- COG5 (component of oligomeric golgi complex 5)
- CSTF2T (cleavage stimulation factor subunit 2 tau variant)
- CTSZ (cathepsin Z)
- CXCL5 (C-X-C motif chemokine ligand 5)
- DIXDC1 (DIX domain containing 1)
- DUSP1 (dual specificity phosphatase 1)
- EFNB2 (ephrin B2)
- HIRA (histone cell cycle regulator)
- JADE2 (jade family PHD finger 2)
- KLF6 (KLF transcription factor 6)
- KRT6A (keratin 6A)
- LMNB1 (lamin B1)
- MBNL1 (muscleblind like splicing regulator 1)
- MEX3D (mex-3 RNA binding family member D)
- MT1F (metallothionein 1F)
- MT1H (metallothionein 1H)
- MT1X (metallothionein 1X)
- NAV2 (neuron navigator 2)
- NEBL (nebulette)
- NNMT (nicotinamide N-methyltransferase)
- PER1 (period circadian regulator 1)
- PLAT (plasminogen activator, tissue type)
- PPP3R1 (protein phosphatase 3 regulatory subunit B, alpha)
- PTGES (prostaglandin E synthase)
- RCC1 (regulator of chromosome condensation 1)
- RSRP1 (arginine and serine rich protein 1)
- SCNN1A (sodium channel epithelial 1 subunit alpha)
- SH3TC1 (SH3 domain and tetratricopeptide repeats 1)
- SIK1 (salt inducible kinase 1)
- SLC39A7 (solute carrier family 39 member 7)
- SMARCA2 (SWI/SNF related BAF chromatin remodeling complex subunit ATPase 2)
- SNAI2 (snail family transcriptional repressor 2)
- TAF9B (TATA-box binding protein associated factor 9b)
- TBL1XR1 (TBL1X/Y related 1)
- THAP1 (THAP domain containing 1)
- TLR2 (toll like receptor 2)
- TNIK (TRAF2 and NCK interacting kinase)
- WNT5A (Wnt family member 5A)
